Organism: Homo sapiens
Source: Enrichr library LINCS L1000 Chem Pert
Set type: genes differentially expressed after treatment with a drug or compound
Resource: https://clue.io/

Up-regulated or higher (9):
- USP14 (ubiquitin specific peptidase 14)
- PROS1 (protein S)
- CRBN (cereblon)
- AMDHD2 (amidohydrolase domain containing 2)
- BNC2 (basonuclin zinc finger protein 2)
- MAP2K4 (mitogen-activated protein kinase kinase 4)
- CDHR1 (cadherin related family member 1)
- ALDOB (aldolase, fructose-bisphosphate B)
- PTK2B (protein tyrosine kinase 2 beta)

Down-regulated or lower (2):
TOR1A, TRIM13

Gene list: CPC014 MCF7 6H-t0513-6584-10.0
